Gene list: CPC004 PC3 24H-forskolin-10.0
Species: Homo sapiens
Database: Enrichr library LINCS L1000 Chem Pert
Set type: genes differentially expressed after treatment with a drug or compound
Resource: https://clue.io/

Up-regulated or higher (12):
ABR, AMDHD2, ATN1, BHLHE40, CRYGC, ERAP1, FBXO9, GCAT, HNRNPH2, NOS3, NR0B1, NR0B2

Down-regulated or lower (13):
KNOP1, NMT1, SLC5A6, CD68, NTRK2, COPZ1, CCND1, FGA, KXD1, ACAA2, COIL, DPY19L2P2, MTERF3
